# BRD-K34377350

Organism: Homo sapiens
Source: Harmonizome dataset LINCS L1000 CMAP Chemical Perturbation Consensus Signatures
Set type: small molecule perturbation
Association: gene-small molecule associations by differential expression of gene following small molecule perturbation
Measurement: gene expression by L1000 assay

Increased expression (212):
RPS24, TCERG1, PLS1, ZZZ3, GGH, RPL30, CDYL, MLLT3, ARGLU1, PHKB, RPL17, SMC4, HIPK1, ZFR, AUTS2, MCFD2, DBT, RPS7, SERPINB10, MORF4L1, RAD21, FBXO34, FERMT1, PSMA3, MAPK1IP1L,
KRIT1, TNS3, DICER1, SLC35E2B, AK4, RPL9, TPT1, SATB1, USO1, RPAP2, PLCB4, PSMD7, RAF1, CYP4B1, BUB1B, AP5M1, BCHE, LTN1, RHOT1, CLINT1, SNX7, SLC15A2, DCPH1, UBE2E1, PAWR,
RTF1, VAV3, BCL2L14, SRP9, RPL39, IKZF2, KTN1, RPL6, EIF1AY, DDX46, BET1, FBXW11, RPS15, TTTY15, GOLGA4, MLH1, TUT4, MACIR, MMADHC, ATP5PB, SSX2IP, ODAD2, MATR3, ASPM, DMXL2,
STIMATE, CSDE1, CXCL10, NPHS2, SLC7A7, CLPX, PLEK, MTREX, MAN1A2, OXSR1, UBE2V2, HSPA13, CALB1, RPS18, RTRAF, PTPRO, DDX5, HDGFL3, SENP6, S100PBP, CFLAR, GSPT2, AFM, CFL1, CNIH1,
RIDA, RCHY1, MBTPS1, RPL27, USP33, TMED7, PRPF38B, USP1, FAIM, BACE1, METTL18, DNAAF2, PJA2, CMPK1, RPL23A, ZKSCAN3, FNBP1, DHFR, TAF9, NEMF, GBE1, EIF3E, RPS29, COX6C, REEP5,
FAM20B, EHHADH, ANKS1B, EFCAB14, CYP39A1, IRAK3, RAP1A, EIF3M, ALDH7A1, OTUD4, USP32P2, KDM5D, SAMSN1, GMNN, ATP10B, ANKRD46, NOL11, UQCRB, INTS8, PODXL, POLR2B, DDX19A, CXCL9, BTN2A1, SYN3,
CACNB2, DCAF6, PUM2, CHST4, SMC2, ZFPM2, FGL1, HMGXB4, PRRC1, SLC25A40, SS18, UMOD, SERBP1, SF3B1, UBA2, ERO1A, SNX24, BNIP2, UBE2G1, SRPK1, SRSF11, ITGA4, CSTF3, RGN, ST3GAL6,
RRM2, RPS14, RAD54B, B4GALT4, LMAN1, STARD8, SMAD4, IL15, CLK4, ACTR10, BTBD3, ZBTB1, MEIS1, AGGF1, BTBD8, PRC1, HDHD5, RPL41, CEP15, TLR7, AKTIP, SMAD5, ARCN1, CCL15, FMR1,
DR1, NUP153, G6PC1, SOS2, UBE2K, ROCK1, CDC42EP3, CADPS2, RPL7A, SCAMP1, NSA2, SLC13A3

Decreased expression (330):
FBXL15, LCN1, TSSC4, PODXL2, ENDOG, LFNG, ATXN2L, TMEM127, NUDT18, MXD4, GPR68, GPS1, FADS3, INO80B, APEH, EYA4, ZSCAN2, H2AC13, LYPLA2, NAA10, OR1A1, SLC7A10, AMDHD2, MZT2A, FBXO2,
NECAB3, MAD1L1, PTDSS2, PPP4C, GALR2, PPP1R37, TMEM222, LMX1B, CAMK1, SFRP5, DNAJC4, PCDHGB4, ZNF771, RALY, DPM2, SOX18, MAPK3, CYB561D2, SCNN1D, ASB6, NSMF, CTNS, OSBPL7, CITED1, CCDC92,
SLC12A4, PSMD13, GRAP, RAC3, MATN4, ABCD1, DGAT1, AP5Z1, IRX4, ACSM1, BST2, NPM3, TRMU, RNFT2, RNF25, EIF4A1, PRSS50, AP4M1, STARD3, RHBDD3, DEXI, SPHK1, ZNF593, RABAC1, ADGRB1,
BCL7C, CEP131, COL9A1, BAG1, NTN1, MNMIP1, SLC16A6, BIN3, KAZALD1, TRAF4, NECTIN2, SNAPC2, PEX16, H2AC14, TWF2, CCDC70, CLSTN3, ARF5, IFI35, ORMDL2, NCAPH2, TMEM121, GCAT, ANPEP, GFER,
GDF11, CUEDC2, BCAP31, B3GAT3, R3HCC1, CFAP410, MARK2, ZDHHC24, FZD2, FSCN2, KCTD17, ZMAT5, CD151, DISC1, NOC4L, RHOC, HROB, TRPM8, LAMC3, SLC38A7, CENPO, NME3, SDF4, PCYT2, CPTP,
RTEL1, GSC2, TMEM115, AURKAIP1, PNMA3, MMP17, MLST8, MAPK4, FZD9, CIB2, MUL1, CNPPD1, BBLN, NEUROG3, EEF1A2, SMPD2, ANGPTL4, UBXN1, PLEKHA4, SIL1, CLEC10A, HAUS7, TMEM160, KCNK12, ISOC2,
NFKBIA, CES1P1, PIGQ, PRDM8, RNF126P1, PARP12, G6PC3, KCNK13, H2AC18, GBX2, LMF2, HRAS, MLANA, SLC26A1, PRPF19, IRGC, GNAI2, TAOK2, CLTB, RRP1, CLN6, SNTA1, ZFP36L1, VARS1, NOC2L,
ST3GAL4, SAP30BP, PRKCZ, ACADS, GPC3, LIMK1, NCAPH, S1PR5, NELFB, RGR, ANKLE2, TYMP, NAP1L4, GBA1LP, GRIN2D, C1orf35, ABHD17A, AMHR2, FNDC8, ZNF428, MAP4K2, CLDN9, COLGALT1, UTS2, LIPE,
LMBR1L, SPATA2L, DNPEP, TFPT, ZNF787, SPAM1, PCDHA10, KCNH4, ELMO3, GSN, COX15, TMUB2, PDCD11, BCL7A, ETV2, FLAD1, LHX5, TBX1, FOXC2, CD7, PIGB, PEX5, TEX261, SNX17, PAX3,
OR1A2, P3H1, CCDC40, HDAC4, SLC38A12, GZMM, ERCC2, HCFC1R1, NTN3, BEST1, HNRNPUL2, COQ4, BRPF1, FGF17, CCNJ, AARSD1, C2CD2, RRP9, CASS4, UBE2M, SNED1, FXYD7, ATAD3A, TXNRD2, FN3K,
HSPBP1, FASTKD4, MSX1, WNT11, PYY, GMPPA, DAPK3, PRMT7, SH3BGRL3, RAB8A, CDHR2, TBC1D22A, PNKP, CHST12, LBX1, SLC25A11, USP19, TOM1, ARPC4, RNF126, DUX4L8, RAG2, CRLF1, ARHGEF4, ZNF785,
SPOUT1, HMCES, JMJD4, KLRF1, PIGT, BARX2, P2RX3, PRR5, HEYL, MBL1P, ATP13A1, EVA1B, HACL2, ARL6IP4, UNKL, PPP2R2D, ARHGDIG, H1-1, NKX2-8, GCK, MRPL23, UBIAD1, SGTA, TEX264, PRR34,
PRPF31, FSD1, TPH1, H1-10, ZNF768, POLD1, PSMC3IP, TRPV2, MRPL12, TSSK1B, SSTR5, CSNK1E, MRPL28, MAZ, DHX34, SLC68A1, PPY, AGPAT4, IFT54, DVL2, ABCB8, IQCE, BAIAP3, NT5C, STK39,
CLDN3, S1PR4, TM7SF2, ACTR1A, NMUR1
